Set: CPC008 A375 24H-ncgc00182615-01-10.0
Species: Homo sapiens
Database: Enrichr library LINCS L1000 Chem Pert
Set type: genes differentially expressed after treatment with a drug or compound
Resource: https://clue.io/

Up-regulated or higher (68):
ABHD6 ACSF2 ADCK2 APBB2 APEH ARHGAP35 ARHGDIA ARHGEF10 ARID4A ASAP2 ASMTL ATP2C1 BABAM2 BTBD7 CD68 CDKN1C CHCHD7 COL4A3 CYP2E1 DBI DDX4 DECR2 DENND5B DENND6B DIAPH1
DIPK2B DOP1A DUSP26 FBLN2 FGA FOSL1 FOXM1 GAPDH GAS2 GATA3 GNL3L GOSR1 IGHM IL13RA1 ITGB1 KAT7 KCNJ12 KCNS3 KHDRBS3 KIF15 KLHL26 MACF1 MAN2B1 MAP4 MAU2
MYBL2 NCK2 NCKAP1 NPM1 NPM3 NRG1 NYX PARM1 PATJ POU3F2 PRKG1 PRY SERPINA6 TIMELESS TSR3 UGT8 USP6NL WASHC3

Down-regulated or lower (136):
ARHGAP25, CCDC33, EIF1AX, CYP4A11, CASP6, BCKDHB, ABR, CD6, CREBBP, ARHGAP33, ZNHIT6, ADCY9, CLN3, INPP1, RETREG2, GFI1B, TFDP1, PKP3, E2F2, MFSD1, CCDC40, RASGRF1, ANXA7, F9, ERLIN1,
CD58, UBE2L6, MAPKAPK5, ABCG4, CHD5, FBXL15, XK, EBP, HMGCR, CORO1A, ADSS2, ETF1, AP1M2, ZNF783, DOCK6, SOX11, CSTF1, GART, FERMT2, LSR, BHLHE40, SGCB, MAP2K2, CREBZF, CHEK1,
WIPI1, APC2, HBB, RAB27A, CASKIN2, ATP2B1, DYRK1B, DRD1, TMCO1, BATF, CCHCR1, ATF6, KCNJ16, ATF5, RAB4A, ZNHIT3, CCL18, OXA1L, BACE2, CRIPT, ADGRE5, NTRK2, ATG9A, PIN1, ADRA2A,
DCPS, CNOT6, APPBP2, CD40, CREB3L1, DBP, HMGCS1, ENPP1, ESR1, DENND3, CFLAR, CDC14B, ADRA2B, SMARCA4, CDKN2D, ZNHIT2, FMO2, GORASP2, ABCC6, POLE2, AKAP6, ZNF586, ACAT2, EAF2, BBS10,
METRN, ZNF813, MTCL1, CHRNG, CISD1, PRAF2, MRPS16, ERAP1, NSUN6, ALPK1, NRSN2, BIN1, ZNF79, EXTL1, CLCN7, CRYGC, ABCC8, CGGBP1, BTF3, APOC4, EWSR1, CASP2, LHCGR, BRCA2, FBXO5,
HGF, DSG2, GHITM, ADM, COG7, USP7, HFE, DAPK2, RAI14, GAR1, IDH2
